CPC014 A549 24H-BRD-K19540840-10.0
Homo sapiens, Enrichr library LINCS L1000 Chem Pert

Set type: genes differentially expressed after treatment with a drug or compound
Resource: https://clue.io/

Up-regulated or higher (79):
NOS2, DSG2, L1CAM, CWH43, ANAPC5, HUNK, RGS5, NRP1, CYP2J2, OPRM1, IDH3B, PROS1, PATJ, ARL6IP4, SLC26A1, LMO4, PRNP, NPHP4, FERMT2, WNT7A, CD40, BATF, KCNMA1, GINS3, KRT31,
ITGB5, IL22RA1, ABL1, ADAM10, KCNK5, NPAS1, PPFIBP1, GAPDH, ARL2BP, ATXN1, ST8SIA3, GAR1, HUS1, ZNF83, CTRB2, PPP1CA, PTGDR, CCL17, EPS15, LILRB3, NPM1, COCH, TCF12, GFAP, CLCN7,
ATP8A1, SYNRG, GRM4, CHRDL1, PTPN22, ADAMTS8, B9D2, EHD2, TM4SF1, GSDME, GNB5, DNM1L, AIMP1, PPFIBP2, CDC14A, TDRD3, PKLR, NAXD, GMNN, DNAJC6, MPP3, ALDH1L1, DPYSL4, DIMT1, TAX1BP3,
BBIP1, NOTCH2, IL16, WSB2

Down-regulated or lower (50):
- BIRC7 (baculoviral IAP repeat containing 7)
- ADGRB3 (adhesion G protein-coupled receptor B3)
- CYP1A1 (cytochrome P450 family 1 subfamily A member 1)
- ZNF79 (zinc finger protein 79)
- ATF4 (activating transcription factor 4)
- CDKN1A (cyclin dependent kinase inhibitor 1A)
- SH3BP5 (SH3 domain binding protein 5)
- GTF2E2 (general transcription factor IIE subunit 2)
- SKP1 (S-phase kinase associated protein 1)
- BTBD7 (BTB domain containing 7)
- PTPRF (protein tyrosine phosphatase receptor type F)
- GNRHR (gonadotropin releasing hormone receptor)
- NPC1 (NPC intracellular cholesterol transporter 1)
- ARG2 (arginase 2)
- ATP2C1 (ATPase secretory pathway Ca2+ transporting 1)
- BAX (BCL2 associated X, apoptosis regulator)
- HCN2 (hyperpolarization activated cyclic nucleotide gated potassium and sodium channel 2)
- TNFRSF4 (TNF receptor superfamily member 4)
- KXD1 (KxDL motif containing 1)
- SLC27A3 (solute carrier family 27 member 3)
- ADM (adrenomedullin)
- ASS1 (argininosuccinate synthase 1)
- PTPN21 (protein tyrosine phosphatase non-receptor type 21)
- REX1BD (required for excision 1-B domain containing)
- CD8B (CD8 subunit beta)
- GALNT2 (polypeptide N-acetylgalactosaminyltransferase 2)
- IL13RA1 (interleukin 13 receptor subunit alpha 1)
- COPZ1 (coat protein complex I subunit zeta 1)
- FGF5 (fibroblast growth factor 5)
- DEPDC5 (DEP domain containing 5, GATOR1 subcomplex subunit)
- AP1M2 (adaptor related protein complex 1 subunit mu 2)
- CHRNA4 (cholinergic receptor nicotinic alpha 4 subunit)
- DDX60 (DExD/H-box helicase 60)
- PODNL1 (podocan like 1)
- PRY (PTPN13 like Y-linked)
- TRAPPC3 (trafficking protein particle complex subunit 3)
- CCNB1 (cyclin B1)
- AURKA (aurora kinase A)
- BCLAF1 (BCL2 associated transcription factor 1)
- CHD7 (chromodomain helicase DNA binding protein 7)
- CENPC (centromere protein C)
- KHDRBS3 (KH RNA binding domain containing, signal transduction associated 3)
- BABAM2 (BRISC and BRCA1 A complex member 2)
- PIGB (phosphatidylinositol glycan anchor biosynthesis class B)
- BZW1 (basic leucine zipper and W2 domains 1)
- GFI1B (growth factor independent 1B transcriptional repressor)
- CACNA1I (calcium voltage-gated channel subunit alpha1 I)
- BCAT2 (branched chain amino acid transaminase 2)
- KAT7 (lysine acetyltransferase 7)
- MAPKAPK5 (MAPK activated protein kinase 5)
